# CPC016 NEU 24H-ami-193-10.0

Organism: Homo sapiens
Source: Enrichr library LINCS L1000 Chem Pert
Set type: genes differentially expressed after treatment with a drug or compound
Resource: https://clue.io/

Up-regulated or higher (63):
OGFOD2, APOA1, MTCL1, RABGAP1, CTSE, MVB12B, CLCNKB, CDK10, CCL17, IFNA2, ZRSR2, SNCA, NPY4R, CALHM2, PODNL1, CLN8, MMP1, PDE4DIP, DDX31, EHD2, TM4SF1, ADAMTS6, CEP290, IL21R, TIPARP,
APEH, KIF20A, AKAP13, ATXN7L1, HADHA, PRY, CTRB2, KHDRBS3, AKIRIN2-AS1, CLN5, ATN1, LILRA2, GABRP, CNDP2, HIF1A, KAT7, GNAS, DDX60, JMJD7, AAGAB, VIPAS39, CWC25, IGFBP1, ESR1, MPC2,
C5, IFI44L, AK2, IGKC, SFN, BCL2L13, TPI1, FBXW10B, ABCC6, ARHGAP28, EPB41L1, MAN2B1, APBB2

Down-regulated or lower (30):
TMA16, KAZALD1, ASGR2, ZSCAN2, PVR, HMG20B, YME1L1, PPIG, LINC00588, NPM1, BCAS3, PVALB, CDX4, NR2E3, DDX27, C6orf62, APOC4, ACAP1, PPWD1, AGPAT1, COX5B, NR3C2, RFNG, H2AC11, CNIH1,
HSPA1A, EML3, ESRRA, ZSCAN5A, NR3C1
